CPC012 VCAP 6H-BRD-K98731749-10.0
Homo sapiens, Enrichr library LINCS L1000 Chem Pert

Set type: genes differentially expressed after treatment with a drug or compound
Resource: https://clue.io/

Up-regulated or higher (13):
- EML3 (EMAP like 3)
- FZD1 (frizzled class receptor 1)
- KCNK1 (potassium two pore domain channel subfamily K member 1)
- ARHGAP35 (Rho GTPase activating protein 35)
- BRD4 (bromodomain containing 4)
- HADHA (hydroxyacyl-CoA dehydrogenase trifunctional multienzyme complex subunit alpha)
- ADCY2 (adenylate cyclase 2)
- GNB5 (G protein subunit beta 5)
- PLS1 (plastin 1)
- BABAM2 (BRISC and BRCA1 A complex member 2)
- DBP (D-box binding PAR bZIP transcription factor)
- COPZ2 (coat protein complex I subunit zeta 2)
- ARMC9 (armadillo repeat containing 9)

Down-regulated or lower (23):
RGS9, ZNF79, IL12A, ARID1A, ZNF783, HUS1, ZNF787, ZNHIT2, ZNHIT3, NRP1, BICD2, ZNHIT6, DSN1, TOX4, NTRK2, CCHCR1, STAMBP, PRY, CAD, INHBE, PTPRC, UBE3C, ZWILCH
